Set: RNF185 KD human GSE47685 sample 1779
Species: Homo sapiens
Database: Enrichr library Gene Perturbations from GEO
Study: GSE47685
Set type: genes differentially expressed after knockdown, knockout, mutation or overexpression of the named gene
Resource: http://www.ncbi.nlm.nih.gov/geo/

Up-regulated or higher (336):
ABHD14B, ACP6, ADAR, ADGRG1, ADH5, ADSL, AGL, AGR2, AHCY, AKR1B1, ALAS1, ALDH9A1, ALDOA, ANXA11, AP2M1, AP3S1, APP, ARL6IP1, ARL6IP5, ARPC1B, ARPC3, ASNS, ASPH, ASS1, ATIC,
ATP5F1A, ATP5F1B, ATP5F1E, ATP5ME, ATP5MJ, ATP5MK, ATP5PD, ATP5PF, ATXN10, BAG3, BEX3, BZW2, C1QBP, C3, CACYBP, CALB1, CAP1, CAPN2, CBX4, CCNG1, CCT2, CCT3, CCT7, CCT8, CD46,
CD63, CD81, CDC123, CDC20, CFL1, CHCHD10, CIAO2A, CIB1, CLIC1, CLSTN1, CLTA, CMBL, CMC1, COMMD6, COX5B, COX6C, COX7C, CREG1, CRYZ, CS, CSNK2A2, CSTB, CTSA, DBI, DCAF6,
DDIT4, DDOST, DNAJA1, DNMT3B, DPYSL2, DROSHA, EBPL, ECHS1, ECI1, ECI2, EEF1D, EEF2, EIF3CL, EIF3E, EIF3F, EIF3G, EIF3H, EIF3K, EIF3L, EIF4B, EIF4EBP1, EPHX1, ERFE, ERH, ERP29,
FAM162A, FDFT1, FOXQ1, FTL, GAGE12I, GAPDH, GARS1, GCSHP5, GDF15, GLB1, GLRX5, GOT2, GPI, GPX1, GRN, GSS, GSTO1, GTF2IP1, H19, H2BC12, HADHA, HADHB, HDAC1, HERPUD1, HIF1A,
HINT1, HMGN3, HSP90AA1, HSPA8, HSPB1, HSPE1, IARS2, IDH1, IER3, IFI30, IFITM1, IFITM2, IFITM3, IGFBP6, IL1R2, IMPA2, IMPDH2, INHBE, IRF2BPL, ISCU, ISG15, JPT1, JTB, KARS1, KIF20A,
KPNA2, KRT18, LAMB1, LAPTM4B, LDHA, LDHB, LGALS1, LGALS3BP, LIPA, LRRC8D, LTA4H, LYPLA1, MAD1L1, MAP1LC3B, MARCKSL1, MAT2A, MDH2, MGLL, MGST1, MIF, MKNK2, MRPL15, MRPL16, MRPS15, MRPS21,
MRPS24, MRPS35, MRPS9, MSMO1, MT-CO1, MT-CO2, MT-ND2, MT-ND3, MT-ND4, MT1F, MT1H, MT1HL1, MT1X, MT2A, MTHFD1, MTHFD2, MYL6B, MZT2A, NACA, NACA4P, NAE1, NAXE, NDUFA1, NDUFAB1, NDUFB10,
NDUFS5, NDUFS6, NHP2, NIPSNAP1, NME1-NME2, NOB1, NOMO2, NOP53, NOP58, NPC2, NQO1, NSA2, OCIAD2, P4HB, PABPC3, PABPC4, PAICS, PCK2, PDHA1, PDHB, PDIA6, PDP1, PEBP1, PFDN5, PGM1,
PHB1, PHB2, PHGDH, PLP2, POLR2I, POLR2J, PON2, PPIB, PPP1CC, PPT1, PRDX1, PRDX4, PRDX6, PRPF8, PRR11, PRR13, PSAP, PSAT1, PSMA6, PSMB3, PSMB6, PSME1, PSME2, PSMG1, PSRC1,
PTDSS1, PTMAP5, PTTG1, QARS, RAB13, RARS1, RCN1, RPL12, RPL14, RPL24, RPL26, RPL27, RPL29, RPL36, RPL4, RPL7A, RPN2, RPS25, RPS3, RPS5, RTRAF, RUMY4, S100A11, S100A16, SCP2,
SEC11A, SEMA4B, SESN2, SET, SFN, SKP2, SLC25A6, SLC26A2, SLC38A2, SLC7A11, SLC7A5, SLCO4A1, SLIRP, SLPI, SNHG16, SNHG8, SNRPD3, SNUPN, SOD1, SPCS1, SPINT2, SPP1, SSR2, SSR4, STUB1,
TALDO1, TBCA, TCEAL4, TIMCC, TKT, TMEM147, TMEM258, TMEM69, TMSB10, TOMM7, TOX2, TPD52L1, TPI1, TPRG1L, TRAP1, TRIB3, TRIP13, TSPAN1, TSPAN13, TSPO, TUBA1B, TUBA1C, TUBB, TUBB4B, TUFM,
TXN, TXNDC12, TXNDC5, UBAC2, UQCR11, UQCRH, VAMP3, VAT1, VDAC3, VPS28, YBX1

Down-regulated or lower (264):
SNHG17, SNHG32, CHMP2B, UBAP2, ADM, ACOT9, TXNRD1, SDCBP, CKS1B, MCM2, RAP2B, RPL7L1, FLOT1, SSRP1, DNAJB4, ANXA5, DDIT3, NMD3, ALDH1A3, LOC150776, CITED2, EXOSC6, PILRB, PRSS23, CCN1,
RPF2, RAN, DNMT1, MAFF, SBDS, DUT, TMEM126A, MYL12A, NFKBIA, SDE2, BAG1, HNRNPA1L2, CHCHD2, KIF5B, CYSTM1, TBC1D3H, MYL12B, HAT1, ID3, MBIP, PSMC3IP, KLF10, AMIGO2, GPRC5A, CCNH,
PTBP2, F2RL1, RBM4, RRM1, CNBP, HDGF, CDKN2AIP, ZNF326, NUP35, TMEM167A, RNASEK, SLC25A32, MAP4K5, DAD1, DLEU2, LAMB3, PRMT3, PTP4A1, TFPI2, UPP1, PCNA, FAM24B, HMGN2, CD55, SIRT1,
YWHAZ, LOC100510525, TK1, PLK2, PIM3, S100A6, ATP6V0B, MTCH1, AHR, ATF4, PSMB5, CFAP20, CASC3, RNF115, CTNNAL1, PDRG1, UBC, ATAD2, POM121C, FGF2, SLC25A3, HMGB2, ANXA2, NAA50, PQBP1,
PKMYT1, PISD, DKK1, DEK, CAV1, GOT1, S100A2, NCAPG, SRSF2, SNHG15, ARL14, DHX15, C19orf48P, NEU1, YRDC, NDUFB4, IGFBP3, APOBEC3B, TMEM14C, CHTOP, MCM4, TCERG1, GABARAP, ARF4, H1-10,
YAP1, UBE2E3, PCBP1, RPS13, RAD51AP1, CYTOR, CYCS, HNRNPA1, KLF5, SNRPB, TRMT5, CCDC68, ITGAV, YWHAG, TES, DTL, EPB41L4A-AS1, H4C3, SNRPG, UHRF1, SNHG6, YWHAQ, WASH3P, S100A10, CSNK2B,
CDK4, SNRPF, SKA2, ANLN, RNF11, LBR, TMEM14B, CAV2, ANXA1, RPL13A, MAK16, H1-2, THAP9-AS1, SRSF7, TTC19, CCT6A3P, DYNLL1, GTF2H2, WASH2P, PLS3, IARS1, UBA2, FOSL1, EID1, RSRC2,
MCCC1, H1-0, DARS1, HNRNPA0, RPL36A, CLK1, SMS, ACTG1, E2F8, HOTAIRM1, TRA2B, MAP2K3, ADAM9, LIMA1, NR1D2, HNRNPH3, TAGLN2, ZFAS1, CXCL8, CENATAC, AMOTL2, MYL6, MSANTD3, TAF1D, SELENOF,
KCNK1, RPL9, H3-3B, PXDC1, H3P6, ATP6V1A, EMP3, BDNF, MRFAP1L1, ZNG1A, GOLPH3, RPS29, MCM7, GORASP2, RFC2, ATP6V0D1, NR3C1, DDX47, ZWINT, XPOT, DONSON, GNG5, DDX39A, FAU, PLAC8,
SARNP, NOC3L, UHRF2, RRM2, PORCN, AP2S1, CDIPT, GATA6, CBX1, SINHCAF, TMSB4X, RBBP8, EPHA2, RPL8, COPS5, TNFRSF12A, AOPEP, BZW1, ID1, SAT1, WAC, RPL21, ETFA, MYC, ODC1,
DRG1, C11orf58, BLOC1S2, HNRNPK, LGALS3, PI4KAP1, GGCT, SNHG1, PSMA1, MITF, UQCRFS1, RPA3, FEN1, C12orf57
